Organism: Homo sapiens
Source: CM4AI KOLF21J CRISPRi Gene Perturbation Atlas, Harmonizome

Up-regulated genes (232):
ABCA4, ABCC9, ABCF1, ACSM1, ACY3, ADGRG6, ADSS2, AKAP7, ALX4, ANKRD34A, ANXA8, AOC3, ATXN7L3B, AVPR1B, BIN2, BIRC3, C1orf141, C2orf66, C3orf80, CCN3, CCSER1, CD83, CD8A, CELF2, CEP250,
CFB, CILP, CLEC6A, CLIP4, CNTN2, COL5A1, COQ2, COX8C, CPEB1, CPSF6, CSNK2A2IP, CUL1, CXXC5, CYP2A6, CYP2E1, CYP3A43, CYREN, DDX43, DIPK1C, DNAI7, DNER, DOP1A, DRICH1, DUOXA1, ECHDC2,
EDDM3B, EFHD2, EGFLAM, EIF3E, ESPNL, EXTL1, FAM131C, FAM153A, FAM186A, FBXO47, FCER2, FLG, FNDC3A, FOS, FOXC2, GAD1, GIMAP2, GLUD2, GOLGA6D, GOLGA8T, GP1BB, GPR35, GPR75, GSC, GUCY1A1,
GYS2, H2AP, HBB, HELT, HGF, HNF1B, HTR6, HUS1B, IGF2, IL10RA, IL17B, IL36B, ISLR2, ITGAD, ITIH6, KCNH3, KCNV1, KLK15, KLK5, KLRK1, LEMD1, LGI1, LHX2, LOC107986837, LOC124906892,
LRR1, LRRC32, LRRCC1, LRRD1, LRTM3, LY6K, MFF, MGAT2, MRPL18, MS4A4A, MS4A4E, MT1A, MUC5B, MYF6, MYL4, NIPAL4, NLRP10, NLRP14, NMNAT2, NPBWR1, NPIPB9, NPR3, NR2F1, NTAN1, NUDT1,
NUTM2A, NXF3, NXNL1, OLFM1, OR10A2, OR10AG1, OR1R1, OR2I1, OR4M2, OR52H1, OR9H1, OVOL3, OXER1, P2RX3, P2RY2, PATE2, PAX7, PCDHA2, PCDHB11, PCDHGA12, PCDHGB1, PCDHGB2, PCNP, PDZRN4, PGAM4,
PGLYRP2, PGR, PHKB, PLEKHG1, PLGLB2, PLIN1, PNLIPRP1, PPP1R27, PRDM1, PRDM13, PROZ, PRR20G, PSG3, PTTG2, RAB6D, REEP6, REN, RIMBP2, RNF113B, RNF17, RPS6KA5, RRAD, RS1, RSAD2, SAA1,
SAG, SCARB2, SCN2B, SERPINA10, SLC22A13, SLC6A4, SLC7A10, SLC9C1, SLC9C2, SLFN12L, SMDT1, SMPD1, SORBS2, SOX1, SPDYE9, SPEF1, SPMIP9, SPRR1B, SPRR2F, STAP2, STEAP3, STX11, SUN3, SUPT6H, SYDE1,
TAFA2, TAS2R3, TASOR2, TBX20, TBX5, TEX101, TEX12, TEX38, TF, TLDC2, TLR6, TMEM191B, TMEM38B, TMPRSS11D, TNFRSF6B, TOMM20L, TOPBP1, TRPM8, TRPV6, TTLL8, TTR, TUBB1, UGT2A1, USP15, VSIG8,
VSX1, XCL2, XCR1, XPNPEP2, ZNF385D, ZNF430, ZNF451

Silenced gene: NBEAL2
